Set: MOCS3
Species: Homo sapiens
Database: Harmonizome dataset CM4AI KOLF21J CRISPRi Gene Perturbation Atlas
Description: molybdenum cofactor synthesis 3. Molybdenum cofactor (MoCo) is necessary for the function of all molybdoenzymes. The protein encoded by this gene adenylates and activates molybdopterin synthase, an enzyme required for biosynthesis of MoCo. This gene contains no introns. A pseudogene of this gene is present on chromosome 14. [provided by RefSeq, Nov 2012] (NCBI Entrez Gene Database, 27304)
Set type: gene perturbation
Association: gene-gene perturbation associations by differential expression of gene A following perturbation of gene B
Measurement: gene expression by RNA-seq

Increased expression (212):
COL20A1 HORMAD2 UNC13C NCF1 RIMBP2 AFM ADTRP GSTM5 TMEM100 UCP3 KCNJ8 TMEM151A PCDHB9 CD7 PDE6G GRHL3 ZBTB5 FAM167A GIP NANOS2 THAP2 MUC6 EPPIN MBD3L3 PTH2
PLSCR4 KCNE4 CD69 SIRPB2 CLEC5A EIF1 TMEM121 COL15A1 MUC20 TAS2R19 GADL1 IRS2 PAX7 NPSR1 FAM90A1 LCORL XCL1 GABRA4 CROT TAL2 UBE2U CXCL6 PRDM12 COXFA4L3 CCDC187
INKA1 NSD3 MCHR1 CAPN9 PNLIPRP1 KRT86 TMEM126A RSPH4A ARMCX5-GPRASP2 JAML RTL5 AKAP19 THSD8 EXOC1L TNS1-AS1 CFAP97D2 H4C14 SERTM2 CFAP73 MUCL3 DNAAF6 GATA3 MRPS35 POLR2J2 TEX101
ARL5C SOX21 LOC124906892 NDRG1 SBK3 FOXL2 TMPRSS11D HLF ACTA1 TACSTD2 HNF1B NCAPD3 LGSN GDF9 MPPED1 CDKN2A OR2L2 PRRT4 LEF1 MYH13 HRH4 TMC3 LRRC36 UBQLNL GSTT2B
BTNL9 RB1 DUOX2 CSF1R LCN1 OLFML1 NLRC5 LGALS12 AQP6 WFIKKN2 NGB CABP7 EBF2 MYF6 KCNA5 CLIC2 ADAM7 PLET1 FAM177B SOD1 RGCC RBM24 CH25H CATIP TBX1
FGR IGSF1 MUC16 NT5DC1 PLCD4 TRADD AKNAD1 SLC11A1 PRTN3 MRAP IRGM DLX3 RRM2 HTR2B CSNK2A3 GALNTL5 RAB27B FAF1 PADI4 EIF3K C22orf23 TEX35 PTPN7 TMEM215 BIN2
GALNT5 MYL7 ITGAL KRTAP2-1 IFITM10 ELMOD3 LOXL4 ASCL3 NLRP6 CCDC166 ADGRF5 POU3F3 TBC1D26 SLC17A6 RPL12 ROM1 BHLHA15 FUT3 TBC1D21 TMIGD3 APOL4 ECM1 NOS2 CCDC70 TRPM1
MAGEB17 FUNDC2 FAAP100 FAM161A NR3C2 RPL10A PSMD13 EEF1A1 RPRD1B HNRNPH3 TTC4 SEC63 NME9 MRPL18 FANCC KNL1 DENND4B ADI1 MAP7D3 MTFR2 PRRG4 ZNF174 TENM1 IL17RC BAK1
NISCH PFN1 CLTB ANO7 HNRNPK SPATA6 CAV1 ZNF680 RPL36A ACTR6 TTC28 SPATA18

Decreased expression (117):
SREBF2, NOC2L, ZNF207, PLEKHG3, POLDIP2, ZNF431, LRFN1, POFUT3, TMEM234, TLCD1, ANKRD18B, OLFM3, HEXIM2, ACAT2, ANG, CENPK, ZNF561, GFOD1, C16orf89, C3, NUP62, LOXHD1, ZFYVE27, STX12, TMUB2,
MYO15A, THBS3, RHBDL1, ZNG1C, METTL8, FKBPL, DUSP10, HECTD3, GYPB, ALDOB, CFAP119, KCNJ2, SMIM47, FIRRM, TNC, EML5, ZC3H11C, HID1, TRIM17, CCR9, TBX6, LYSMD2, KCNG2, TFPI, C4orf50,
IGSF22, PDE6A, SPOCK2, RGP1, SLC46A2, RHCE, SPINK1, PRICKLE4, PRICKLE3, C11orf86, RAMP3, CARD6, TBCA, SLC22A31, NT5C1B, NBPF8, PLAC8, ALAS2, RPA2, LRP2BP, KLK14, COX6A2, TTLL11, SIT1, NOS3,
KCNH4, C3orf62, LNX1, CXCL1, ADAMTSL5, EHBP1L1, EIF4E1B, RAD21L1, S100A10, PM20D1, SLC25A34, GABRG1, ZFYVE19, ZFP41, ZSWIM5, TUBB4B, KIF21B, WWC3, MAN1A2, ARL2, ZDHHC11, UBR1, KNOP1, JAKMIP1, GLB1L,
IGFBP3, GZF1, AP5S1, MVK, SERP2, OR1F1, ARHGEF16, ASPHD1, SKIL, CALML4, CRYZL1, GPHRB, FBXL4, CLCN7, STARD8, SNAP91, ZNF440
